BRD-K08464293
Homo sapiens, Harmonizome dataset LINCS L1000 CMAP Chemical Perturbation Consensus Signatures

Set type: small molecule perturbation
Association: gene-small molecule associations by differential expression of gene following small molecule perturbation
Measurement: gene expression by L1000 assay

Increased expression (18):
CD14, AGAP1, YRDC, MTCH1, BCCIP, FIRRM, MAPK14, MYO7A, FSHB, HYDIN, FAM32A, ABAT, PITPNM1, VSIG4, CDC123, PREB, ATP11A, FAM107A

Decreased expression (21):
SRC, RNF167, ALDH5A1, GTF2H2B, RAB27B, RAB5B, MS4A1, PLA1A, HMBOX1, NEDD4L, GNPTAB, RECQL5, R3HDM2, CSN2, PTPN4, PGAP4, GAPDHS, RFPL2, TFCP2L1, ACP3, CAMSAP2
